Gene list: fendiline-1573
Species: Homo sapiens
Database: Harmonizome dataset CMAP Signatures of Differentially Expressed Genes for Small Molecules
Set type: small molecule perturbation
Association: gene-small molecule associations by differential expression of gene following small molecule perturbation
Measurement: gene expression by microarray

Increased expression (99):
- AFG2B (AAA ATPase AFG2B)
- AKAP13 (A-kinase anchoring protein 13)
- ALDH1L1 (aldehyde dehydrogenase 1 family member L1)
- ALKBH4 (alkB homolog 4, lysine demethylase)
- ASXL1 (ASXL transcriptional regulator 1)
- BATF (basic leucine zipper ATF-like transcription factor)
- BICDL1 (BICD family like cargo adaptor 1)
- BIRC5 (baculoviral IAP repeat containing 5)
- BUB1 (BUB1 mitotic checkpoint serine/threonine kinase)
- C2CD2L (C2CD2 like)
- CAST (calpastatin)
- CCL2 (C-C motif chemokine ligand 2)
- CCL20 (C-C motif chemokine ligand 20)
- CD84 (CD84 molecule)
- CDKN2C (cyclin dependent kinase inhibitor 2C)
- CHKA (choline kinase alpha)
- CHRNB2 (cholinergic receptor nicotinic beta 2 subunit)
- CYLD (CYLD lysine 63 deubiquitinase)
- DYNC2H1 (dynein cytoplasmic 2 heavy chain 1)
- ELMO2 (engulfment and cell motility 2)
- EPOR (erythropoietin receptor)
- ERCC8 (ERCC excision repair 8, CSA ubiquitin ligase complex subunit)
- F11R (F11 receptor)
- FKBP9 (FKBP prolyl isomerase 9)
- FOXA2 (forkhead box A2)
- FPGS (folylpolyglutamate synthase)
- GCH1 (GTP cyclohydrolase 1)
- GOSR2 (golgi SNAP receptor complex member 2)
- GSK3A (glycogen synthase kinase 3 alpha)
- HDAC7 (histone deacetylase 7)
- HLA-E (major histocompatibility complex, class I, E)
- HNF1A (HNF1 homeobox A)
- HYAL2 (hyaluronidase 2)
- IL1RN (interleukin 1 receptor antagonist)
- JRK (Jrk helix-turn-helix protein)
- KCNN1 (potassium calcium-activated channel subfamily N member 1)
- KIF3C (kinesin family member 3C)
- KRT38 (keratin 38)
- LHB (luteinizing hormone subunit beta)
- LILRB1 (leukocyte immunoglobulin like receptor B1)
- LRP6 (LDL receptor related protein 6)
- MALT1 (MALT1 paracaspase)
- MAML3 (mastermind like transcriptional coactivator 3)
- MBD3 (methyl-CpG binding domain protein 3)
- MDC1 (mediator of DNA damage checkpoint 1)
- MLX (MAX dimerization protein MLX)
- MPHOSPH9 (M-phase phosphoprotein 9)
- MSH3 (mutS homolog 3)
- MT1E (metallothionein 1E)
- MT1F (metallothionein 1F)
- MT1G (metallothionein 1G)
- MT1H (metallothionein 1H)
- MT1HL1 (metallothionein 1H like 1)
- MT1X (metallothionein 1X)
- MT2A (metallothionein 2A)
- MTA1 (metastasis associated 1)
- MVK (mevalonate kinase)
- MYOC (myocilin)
- MYOF (myoferlin)
- NAB2 (NGFI-A binding protein 2)
- NCOA3 (nuclear receptor coactivator 3)
- NDRG3 (NDRG family member 3)
- NEFH (neurofilament heavy chain)
- NGLY1 (N-glycanase 1)
- NOP16 (NOP16 nucleolar protein)
- NR4A1 (nuclear receptor subfamily 4 group A member 1)
- OGA (O-GlcNAcase)
- PHOX2B (paired like homeobox 2B)
- PICK1 (protein interacting with PRKCA 1)
- PIK3IP1 (phosphoinositide-3-kinase interacting protein 1)
- PLA2G6 (phospholipase A2 group VI)
- PORCN (porcupine O-acyltransferase)
- PPP4R3A (protein phosphatase 4 regulatory subunit 3A)
- PRRC2B (proline rich coiled-coil 2B)
- RAPGEF2 (Rap guanine nucleotide exchange factor 2)
- RASSF4 (Ras association domain family member 4)
- RBM5 (RNA binding motif protein 5)
- RPS11 (ribosomal protein S11)
- SEC24A (SEC24 homolog A, COPII component)
- SEC31B (SEC31 homolog B, COPII component)
- SGK1 (serum/glucocorticoid regulated kinase 1)
- SGTA (small glutamine rich tetratricopeptide repeat co-chaperone alpha)
- SIDT2 (SID1 transmembrane family member 2)
- SIRT6 (sirtuin 6)
- SLC1A5 (solute carrier family 1 member 5)
- SLC30A1 (solute carrier family 30 member 1)
- SMG9 (SMG9 nonsense mediated mRNA decay factor)
- SPRYD7 (SPRY domain containing 7)
- SRGAP2 (SLIT-ROBO Rho GTPase activating protein 2)
- TCTN1 (tectonic family member 1)
- TCTN2 (tectonic family member 2)
- TUBD1 (tubulin delta 1)
- USF2 (upstream transcription factor 2, c-fos interacting)
- VENTX (VENT homeobox)
- VILL (villin like)
- WDR48 (WD repeat domain 48)
- ZHX3 (zinc fingers and homeoboxes 3)
- ZNF451 (zinc finger protein 451)
- ZNF473 (zinc finger protein 473)

Decreased expression (99):
- ALDH18A1 (aldehyde dehydrogenase 18 family member A1)
- ALS2CL (ALS2 C-terminal like)
- APOC2 (apolipoprotein C2)
- BCOR (BCL6 corepressor)
- CASP8AP2 (caspase 8 associated protein 2)
- CD69 (CD69 molecule)
- CDKN1A (cyclin dependent kinase inhibitor 1A)
- CEP170B (centrosomal protein 170B)
- CEP85 (centrosomal protein 85)
- CLDN15 (claudin 15)
- CPOX (coproporphyrinogen oxidase)
- CRTAP (cartilage associated protein)
- CTCF (CCCTC-binding factor)
- CTDNEP1 (CTD nuclear envelope phosphatase 1)
- DNAAF2 (dynein axonemal assembly factor 2)
- DNAJA2 (DnaJ heat shock protein family (Hsp40) member A2)
- DNAJA4 (DnaJ heat shock protein family (Hsp40) member A4)
- DNAJB6 (DnaJ heat shock protein family (Hsp40) member B6)
- DSN1 (DSN1 component of MIS12 kinetochore complex)
- EDC4 (enhancer of mRNA decapping 4)
- EGR1 (early growth response 1)
- ELP4 (elongator acetyltransferase complex subunit 4)
- ENTR1 (endosome associated trafficking regulator 1)
- FAM222B (family with sequence similarity 222 member B)
- FAM3C (FAM3 metabolism regulating signaling molecule C)
- FIRRM (FIGNL1 interacting regulator of recombination and mitosis)
- FKTN (fukutin)
- GATAD2A (GATA zinc finger domain containing 2A)
- GBA1LP (glucosylceramidase beta 1 like, pseudogene)
- GCLM (glutamate-cysteine ligase modifier subunit)
- GPATCH2 (G-patch domain containing 2)
- GSTCD (glutathione S-transferase C-terminal domain containing)
- GTPBP3 (GTP binding protein 3, mitochondrial)
- HMG20A (high mobility group 20A)
- HPS5 (HPS5 biogenesis of lysosomal organelles complex 2 subunit 2)
- IFIT3 (interferon induced protein with tetratricopeptide repeats 3)
- KCTD15 (potassium channel tetramerization domain containing 15)
- KIAA0753 (KIAA0753)
- KPNA4 (karyopherin subunit alpha 4)
- LACTB2 (lactamase beta 2)
- MACROD1 (mono-ADP ribosylhydrolase 1)
- MAGOHB (mago homolog B, exon junction complex subunit)
- MAPK10 (mitogen-activated protein kinase 10)
- MATK (megakaryocyte-associated tyrosine kinase)
- MCM10 (minichromosome maintenance 10 replication initiation factor)
- MEPCE (methylphosphate capping enzyme)
- MEX3C (mex-3 RNA binding family member C)
- MFSD12 (major facilitator superfamily domain containing 12)
- MPV17 (mitochondrial inner membrane protein MPV17)
- MUTYH (mutY DNA glycosylase)
- MYL12B (myosin light chain 12B)
- NAA50 (N-alpha-acetyltransferase 50, NatE catalytic subunit)
- NAP1L4 (nucleosome assembly protein 1 like 4)
- NCOA4 (nuclear receptor coactivator 4)
- NHEJ1 (non-homologous end joining factor 1)
- NTAQ1 (N-terminal glutamine amidase 1)
- NUCB2 (nucleobindin 2)
- PAK1IP1 (PAK1 interacting protein 1)
- PCOLCE2 (procollagen C-endopeptidase enhancer 2)
- PDXDC1 (pyridoxal dependent decarboxylase domain containing 1)
- PEX26 (peroxisomal biogenesis factor 26)
- PHLDA2 (pleckstrin homology like domain family A member 2)
- PISD (phosphatidylserine decarboxylase)
- POLR1G (RNA polymerase I subunit G)
- PRELID3B (PRELI domain containing 3B)
- PRMT3 (protein arginine methyltransferase 3)
- PRPF3 (pre-mRNA processing factor 3)
- PSMC6 (proteasome 26S subunit, ATPase 6)
- PTPRCAP (protein tyrosine phosphatase receptor type C associated protein)
- PUS7 (pseudouridine synthase 7)
- PWP2 (PWP2 small subunit processome component)
- RBM4B (RNA binding motif protein 4B)
- RPL23AP32 (ribosomal protein L23a pseudogene 32)
- RPS6KA4 (ribosomal protein S6 kinase A4)
- SEMA4A (semaphorin 4A)
- SEMA4D (semaphorin 4D)
- SLC19A2 (solute carrier family 19 member 2)
- SLC5A6 (solute carrier family 5 member 6)
- SLC7A5 (solute carrier family 7 member 5)
- SPON2 (spondin 2)
- STAR (steroidogenic acute regulatory protein)
- STRA13
- THAP11 (THAP domain containing 11)
- TIPIN (TIMELESS interacting protein)
- TMBIM4 (transmembrane BAX inhibitor motif containing 4)
- TMEM14A (transmembrane protein 14A)
- TMEM158 (transmembrane protein 158)
- TMEM45A (transmembrane protein 45A)
- TOP2B (DNA topoisomerase II beta)
- TRHDE (thyrotropin releasing hormone degrading enzyme)
- TSR2 (TSR2 ribosome maturation factor)
- TTF2 (transcription termination factor 2)
- TWF2 (twinfilin actin binding protein 2)
- UBE2NL (ubiquitin conjugating enzyme E2 N like (gene/pseudogene))
- UQCC1 (ubiquinol-cytochrome c reductase complex assembly factor 1)
- USP8 (ubiquitin specific peptidase 8)
- UTP11 (UTP11 small subunit processome component)
- WDR82 (WD repeat domain 82)
- ZEB2 (zinc finger E-box binding homeobox 2)
